Gene set: KSR2 knockdown 96h PC3
Species: Homo sapiens
Database: Enrichr library L1000 Kinase and GPCR Perturbations
Set type: genes differentially expressed after knockdown, knockout, mutation or overexpression of the named gene
Resource: https://clue.io/

Up-regulated or higher (300):
SH2D3A, SLC28A1, SOCS2, CCDC134, MOS, VGLL1, CBLIF, RBBP5, CCNT1, MZF1, PYGO1, LOC729164, TRIM31, IKZF1, CD38, VAMP5, DGCR5, KLK14, EIF1AY, SSNA1, CDKN2D, TACR1, CHRNE, IFNW1, EPN2,
CBLB, NR1H2, GNAT2, KCNC1, SLC5A2, HSD17B7, DNAJB2, CALD1, SLC6A4, C1QL1, GSDMD, PRKN, PAX1, NPFFR1, RPS6KB2, GDF11, NLGN3, TLE5, BSDC1, PROS1, GRM3, CAMK1G, HECW1, LCAT, USP9X,
CHAT, SQSTM1, ZNF335, GPR173, EZR, NFATC4, SLC24A2, KLHL18, KLF17P1, SLC12A5, GPX1, JUNB, ABI3BP, IFRD1, CNPY3, KRTAP1-1, EDA, SCO2, GRIN1, OR1A2, NMNAT2, NCOR1, GTPBP1, CASP8, LRRFIP1,
LHX2, NAMPT, MISP, TNK1, MEAK7, G3BP2, ZNF668, PPP1R10, MAP4, SCNN1B, HHLA2, IGKV1-5, DDX60, CAMKV, ADAM11, DENND6B, ZC3H3, LIMD1, JAK3, SLC6A20, COPE, CD7, PCMT1, PAX7, PLCB2,
SMG6, PRSS23, NEK7, JMJD6, CCDC144A, CASKIN2, TMEM87A, ADRB1, MICU1, SUN2, KDM4B, MINDY3, MAP1S, PJA1, BMP3, SP100, LIMK2, PLEKHA6, RAPGEF2, CROCC, ARHGEF38, RPL10A, RGS6, GFRA2, IGKC,
ARL4D, GNA12, TCF7, CAMK2A, H3C12, TSC22D3, LYN, MED16, KHDC4, CAMKK2, TUBB4A, PRKAG2, ZZEF1, ANKRD28, OGA, C1orf116, TBX2, CRHR1, HIPK1, NSD3, MGST3, STC1, AVP, GABRB3, CXXC4,
TLR6, EDN1, ORAI2, ROM1, POR, GTPBP2, INPP5K, RABEP2, ULK2, ERICH1, RNF114, ARNT, CLDN11, RP2, RASAL2, BCAS3, DOK3, IDUA, GP9, ZNF460, TP53I11, SSX5, ZNF343, ARHGEF15, HSD17B6,
STK17A, NTRK1, EFNA5, IL22, SIGLEC8, GPHN, RGS7, DRD4, HOXA4, SLC13A4, KIF5A, CD1B, SP2, HTR3B, EIF5B, HOXC13, MAP2K7, PPP1R2C, DNM2, SYT13, CNOT4, INHBC, FAM120C, MBD2, RSPH6A,
PHF24, BTNL2, CCDC87, MYL4, MVP, MYBPC3, PLXNA1, SLC7A4, CREBBP, HMGB3P1, KCNQ4, CRYGA, PRPH2, ZNF391, CSNK1D, SHMT1, IFNB1, GCKR, C13ORF41, DTX3, GATAD2A, MGAT5, KRT4, ICAM2, TMEM59L,
FSD1, SCRT1, C22orf31, CASP10, CCNG2, AMBRA1, CDKN1A, STAM, LSM1, PTPRA, VPS53, MYL9, UTY, TBX4, PFN1, YWHAH-AS1, MAPRE3, TAB2, WDTC1, MLN, CD47, SNCB, TACR3, LRRC36, GPR4,
AMN, BRSK2, TNNI3K, EHD1, NR6A1, ZNF550, SH3BP2, PPARD, ANKRD10, FSTL4, CCDC70, MYD88, DRD2, P2RX6, AAK1, SNX24, NEU3, GABRQ, SERPINB9, RPLP2, KIAA0040, PLEKHA8P1, CASP2, KIR2DS4, NNAT,
IL36G, NPY4R, CDKAL1, ESR2, SCN10A, SOX4, NFYC, DKFZP434A062, C12orf43, SPEF1, RCE1, STK38, UQCRH, PRKD2, CHN1, MINK1, MYL12B, SRY, MED9, VEGFA, EXTL1, NF1, ECHDC3, HLA-B, ZNF76

Down-regulated or lower (300):
A1CF, ABCA7, ACAP2, ADAMTS7, ADCY10, ADGRL3, ADPGK, ADRA1B, AKAP3, AKIRIN2-AS1, ALDH8A1, ALDOB, AMELY, ANAPC13, ANAPC5, ANKRD26, ANP32CP, AP3M2, APEX1, ARIH2, ARMC8, ASCL2, ASPM, ATG7, ATP6V0A2,
BAIAP2L2, BLOC1S1, CABP2, CAD, CBARP, CCDC22, CCNH, CDC25C, CDC45, CDCA3, CDH9, CELA3A, CEP152, CEP63, CHAD, CLCC1, CLEC11A, CLEC4E, CLNS1A, CMC2, COG2, COL1A1, COPS7B, COQ7, CPLX2,
CRADD, CRELD2, CRHR2, CROCCP3, CRYZL1, CST8, CT62, CTBS, CTNND1, CYP20A1, CYP21A2, CYP2R1, DCTN5, DET1, DGKE, DHFR, DIABLO, DMAC2L, DPH5, DRAP1, DUS2, DUS4L, E2F1, EEF1A1, EIF2B2,
EIF3H, ELK4, ENOPH1, EPB41L5, ERI3, ETF1, ETFB, FAF1, FANCA, FANCI, FASTKD2, FASTKD4, FBXO42, FLJ13224, FLT3LG, FOXL1, FXN, GCAT, GCFC2, GDF9, GEMIN2, GFI1, GFRA1, GOLGB1, GPKOW,
GPR107, GPR32, GSTCD, GYG1, H2BC13, H2BC17, H3C11, HAND2, HINFP, HJURP, HNF1A, HPSE2, HSDL2, HUWE1, IFNA10, INO80B, IPO9, IRX4, KARS1, KCNK7, KIAA1549L, KIF22, KIF2C, KLF3-AS1, KLHL22,
LANCL1, LARP7, LINC00115, LINC00472, LINC00837, LINS1, LOC100127886, LOC100506469, LOC100507619, LOC1720, LOC389906, LOC647070, LPCAT3, LSM2, MAF, MAGEB1, MAGEC2, MAN1A2, MAN2C1, MANBA, MAPKAPK5-AS1, MCF2L2, MCM3AP, METTL17, MGC4859,
MKRN2, MLH1, MMP27, MMS19, MORC1, MRPL3, MRPS14, MRTO4, MSL1, MTOR, MTRR, MYO1A, NAA35, NACA2, NCLN, NDUFS8, NEDD8, NRBP1, NRDC, NRF1, NUDT21, NUP85, NXF2, OGFOD2, OR2F2,
ORC2, P2RY10, PA2G4, PCDH11X, PCNA, PDIA2, PGK2, PISD, PKMYT1, PKNOX2, PLG, PLGRKT, PMVK, POLR2I, PPIL2, PPM1G, PPP1R8, PPP2R3C, PPP2R5A, PRKAA2, PRO2012, PRORP, PSTPIP1, PTPN9, PTTG1,
RACGAP1, RAD51, RANBP1, REPIN1, RER1, RFC4, RFC5, ROGDI, ROR1, RPA2, RPL12, RPL23A, RPL37, RPL39, RPL41, RPL7, RPL7A, RPLP0, RPRD1A, RPS10, RPS12, RPS18, RPS23, RPS24, RPS4X,
RPSA, RRH, SAGE1, SCN5A, SCNN1D, SEC22A, SEMA6D, SENP5, SETD4, SF3A3, SGF29, SH3TC2, SHCBP1L, SIGLEC6, SLC15A1, SLC17A1, SLC25A31, SLC2A11, SLC2A2, SMC2, SMR3B, SNHG20, SPO11, SRRM2, ST20,
STAM2, STIL, STK16, STK25, STRA6, STXBP2, STXBP6, STYXL1, SYCE1L, TAF6L, TEDC2, THPO, TIMM8A, TIMM9, TIPIN, TM4SF5, TMEM238L, TMEM254, TRMT61A, TRMU, TROAP, TRPC5, TRPC6, TSLIG3A, TSN,
TTPAL, TXNRD1, TXNRD2, TYMS, U2SURP, UBA3, UBE3C, UBE4B, UBR7, UNKL, USP49, UTP11, WDCP, WRAP73, XYLB, ZBTB14, ZC3H13, ZFYVE21, ZIM2, ZNF214, ZNF263, ZNF692, ZNF787, ZNF835, ZW10
